Organism: Homo sapiens
Source: CM4AI KOLF21J CRISPRi Gene Perturbation Atlas, Harmonizome

Up-regulated genes (250):
AADACL3, ABCG5, ACSS1, ACTL8, ADAMTSL2, AGO4, AHSG, AMIGO1, APOL3, APPL2, ARL14EPL, ARPIN, ARRDC2, ARSF, ASCL2, ASPA, ATP6V1C1, B3GNT2, BOLA2, BSX, BTD, BTN3A2, C11orf91, C17orf107, C17orf113,
C17orf58, C1orf162, C1QTNF9, C20orf144, CARD6, CCDC117, CCL15, CCZ1, CDCA4, CDH18, CEBPE, CELF6, CENPP, CFAP107, CFB, CLEC5A, CLEC6A, CORIN, COX8C, CPLX4, CRIP1, CRYBB2, CST9, CTSW, CUTA,
CX3CR1, CXCL16, CYP3A4, DDX43, DDX47, DEFB108B, DEFB109B, DEFB135, DEPDC5, DHH, DIRAS2, DLL4, DNAAF6, DNAH1, DNPH1, DOCK3, DRC1, DRD3, DUSP16, DUSP6, ECM1, EDN2, EGR2, EIF1, EIF2AK1,
EIF3CL, EMILIN1, ENDOU, EPHB3, ERN2, ESRRA, FAM161B, FAM184B, FBLN7, FBXL20, FBXO40, FGL2, FKBP1C, FOXD3, FUNDC2, GAPDHS, GATAD1, GC, GCNT3, GDF10, GDNF, GLI1, GLIPR1L2, GRAMD1A, GRXCR1,
GSTP1, HES7, HPD, HPR, HRH4, HS3ST6, IER3, IMMP1L, IMPG2, IRF4, IRF5, ITGA11, JSRP1, KCNA6, KCNK15, KCNK3, KL, KLHL1, KLHL10, KRIT1, LCAT, LCLAT1, LDB2, LGALSL, LOC102724877,
LORICRIN, LRRD1, MAB21L1, MACROD2, MAPK9, MGA, MGAT4D, MMP24, MOGAT3, MORC3, MRPL47, MRPS33, MSX1, MT1E, MUC1, MUCL3, MYH8, MYL5, NCOA6, NEUROG3, NHS, NLRP10, NMUR2, NOB1, NOTCH2NLB,
NPIPA8, NR1I3, NTN5, OR10A3, OR52N4, OR56B1, ORM2, OSTC, OTOP2, P2RY2, PAGE4, PAX5, PCDH12, PCDHA3, PCLO, PI16, PLIN1, PLPP1, PLSCR3, PLVAP, POMC, POTEI, PPIAL4H, PPP1R27, PRPF38B,
PRR19, PRR20G, PTCRA, PTGFR, PTGIR, PTTG2, QPRT, QRFP, QTGAL, R3HDML, RAB20, RAP2A, RASSF7, RBM4, RING1, RPL34, RPLP2, RPS11, RPS17, RPS2, RPS25, RPS7, RTN4RL1, RUFY4, S100A1,
SCN10A, SCRT1, SEC14L3, SFTPB, SHCBP1L, SHLD3, SIK1, SIX6, SKOR2, SLC1A4, SLC2A2, SLC3A2, SLC5A11, SLCO5A1, SMPD3, SNRNP27, SNX24, SPAG6, SPG11, SPR, SRL, TBATA, TCAP, TCEAL4, TCHP,
TDRD6, TFAP2E, TG, TM9SF2, TMEM132D, TMEM269, TMPPE, TMPRSS11F, TMUB1, TRPA1, TSSC4, TTN, UBAP1, UPK3BL2, UTS2R, VPS18, VSX1, WDR5B, WFDC1, WFDC6, XPNPEP2, YIPF7, ZC3H13, ZNF264, ZNF331

Silenced gene: MRPL50
